Gene list: ursodeoxycholic acid_mus musculus_gpl8321_gds4372
Species: Mus musculus (genes given as human orthologs)
Database: Harmonizome dataset GEO Signatures of Differentially Expressed Genes for Small Molecules
Study: GDS4372
Link: http://www.ncbi.nlm.nih.gov/geo/query/acc.cgi?acc=GDS4372
Set type: small molecule perturbation
Association: gene-small molecule associations by differential expression of gene following small molecule perturbation
Measurement: gene expression by microarray

Increased expression (40):
AGR2 ALDOA CALR COX6C CYCS DNAJA1 DYNLL1 ENO1 GPX2 HSP90AA1 HSP90AB1 HSPA5 INSL5 KRT19 LDHA MDH1 MDH2 MGST1 MPTX1 PFN1 PGK1 PRELID1 PSMB7 PSMC4 REG4
RETNLB RPL7 RPS17 RPS8 S100A10 SCD SCD5 SELENOP SLPI SPINK1 TFRC TPI1 UQCRH ZG16 ZNF526

Decreased expression (91):
- ABCB1 (ATP binding cassette subfamily B member 1)
- ACLY (ATP citrate lyase)
- AHNAK (AHNAK nucleoprotein)
- AREG (amphiregulin)
- ARL4A (ARF like GTPase 4A)
- ATF3 (activating transcription factor 3)
- ATF4 (activating transcription factor 4)
- ATP5MK (ATP synthase membrane subunit k)
- BTG2 (BTG anti-proliferation factor 2)
- CA2 (carbonic anhydrase 2)
- CA4 (carbonic anhydrase 4)
- CCND2 (cyclin D2)
- CCNI (cyclin I)
- CD9 (CD9 molecule)
- CLDN3 (claudin 3)
- CLDN8 (claudin 8)
- CXCL10 (C-X-C motif chemokine ligand 10)
- CYP2C18 (cytochrome P450 family 2 subfamily C member 18)
- DMBT1 (deleted in malignant brain tumors 1)
- DUSP1 (dual specificity phosphatase 1)
- EGR1 (early growth response 1)
- FOS (Fos proto-oncogene, AP-1 transcription factor subunit)
- FXYD4 (FXYD domain containing ion transport regulator 4)
- GLUL (glutamate-ammonia ligase)
- GSDMC (gasdermin C)
- GSN (gelsolin)
- H1-0 (H1.0 linker histone)
- H1-2 (H1.2 linker histone, cluster member)
- H2BC4 (H2B clustered histone 4)
- H2BC9 (H2B clustered histone 9)
- H3-3B (H3.3 histone B)
- H4C4 (H4 clustered histone 4)
- HAO2 (hydroxyacid oxidase 2)
- HBEGF (heparin binding EGF like growth factor)
- HMGCS1 (3-hydroxy-3-methylglutaryl-CoA synthase 1)
- IER2 (immediate early response 2)
- IFIT1 (interferon induced protein with tetratricopeptide repeats 1)
- IFIT2 (interferon induced protein with tetratricopeptide repeats 2)
- IL18 (interleukin 18)
- IRF1 (interferon regulatory factor 1)
- ISG15 (ISG15 ubiquitin like modifier)
- IVNS1ABP (influenza virus NS1A binding protein)
- JUN (Jun proto-oncogene, AP-1 transcription factor subunit)
- KLF4 (KLF transcription factor 4)
- KLF5 (KLF transcription factor 5)
- KLF6 (KLF transcription factor 6)
- KLF9 (KLF transcription factor 9)
- KRT18 (keratin 18)
- LGALS9 (galectin 9)
- MALAT1 (metastasis associated lung adenocarcinoma transcript 1)
- MAT2A (methionine adenosyltransferase 2A)
- MKI67 (marker of proliferation Ki-67)
- MUC13 (mucin 13, cell surface associated)
- NEAT1 (nuclear paraspeckle assembly transcript 1)
- NR4A1 (nuclear receptor subfamily 4 group A member 1)
- NUPR1 (nuclear protein 1, transcriptional regulator)
- OAS1 (2'-5'-oligoadenylate synthetase 1)
- OAT (ornithine aminotransferase)
- PCBP2 (poly(rC) binding protein 2)
- PIGR (polymeric immunoglobulin receptor)
- PMP22 (peripheral myelin protein 22)
- PTP4A2 (protein tyrosine phosphatase 4A2)
- RASD1 (ras related dexamethasone induced 1)
- RHOB (ras homolog family member B)
- RSAD2 (radical S-adenosyl methionine domain containing 2)
- RTP4 (receptor transporter protein 4)
- SELENBP1 (selenium binding protein 1)
- SHISA5 (shisa family member 5)
- SLC20A1 (solute carrier family 20 member 1)
- SLC26A2 (solute carrier family 26 member 2)
- SLC37A2 (solute carrier family 37 member 2)
- SLC60A1 (solute carrier family 60 member 1)
- SPTBN1 (spectrin beta, non-erythrocytic 1)
- SRSF5 (serine and arginine rich splicing factor 5)
- STAT1 (signal transducer and activator of transcription 1)
- SULT1A1 (sulfotransferase family 1A member 1)
- SYCN (syncollin)
- TCEAL9 (transcription elongation factor A like 9)
- TFF3 (trefoil factor 3)
- TGM3 (transglutaminase 3)
- THBS1 (thrombospondin 1)
- TM4SF20 (transmembrane 4 L six family member 20)
- TOP2A (DNA topoisomerase II alpha)
- TXNIP (thioredoxin interacting protein)
- UBC (ubiquitin C)
- UGT1A1 (UDP glucuronosyltransferase family 1 member A1)
- VMP1 (vacuole membrane protein 1)
- WFDC2 (WAP four-disulfide core domain 2)
- XIST (X inactive specific transcript)
- ZFAND5 (zinc finger AN1-type containing 5)
- ZFP36 (ZFP36 zinc finger CCCH-type)
